triamcinolone-7192
Homo sapiens, Harmonizome dataset CMAP Signatures of Differentially Expressed Genes for Small Molecules

Set type: small molecule perturbation
Association: gene-small molecule associations by differential expression of gene following small molecule perturbation
Measurement: gene expression by microarray

Increased expression (99):
- HRK (harakiri, BCL2 interacting protein)
- TNFAIP1 (TNF alpha induced protein 1)
- LYRM9 (LYR motif containing 9)
- ZC3H7B (zinc finger CCCH-type containing 7B)
- MRTFA (myocardin related transcription factor A)
- GSTM4 (glutathione S-transferase mu 4)
- CDC42BPA (CDC42 binding protein kinase alpha)
- DENND4A (DENN domain containing 4A)
- NXF2 (nuclear RNA export factor 2)
- OSGIN1 (oxidative stress induced growth inhibitor 1)
- CAMK2B (calcium/calmodulin dependent protein kinase II beta)
- ITPKB (inositol-trisphosphate 3-kinase B)
- OVOL2 (ovo like zinc finger 2)
- IDS (iduronate 2-sulfatase)
- NEU3 (neuraminidase 3)
- SLC1A4 (solute carrier family 1 member 4)
- CDH10 (cadherin 10)
- ALDH4A1 (aldehyde dehydrogenase 4 family member A1)
- TUBG2 (tubulin gamma 2)
- PLA2G6 (phospholipase A2 group VI)
- IL22 (interleukin 22)
- CEACAM6 (CEA cell adhesion molecule 6)
- LILRB3 (leukocyte immunoglobulin like receptor B3)
- SLC39A9 (solute carrier family 39 member 9)
- CDK14 (cyclin dependent kinase 14)
- MYL4 (myosin light chain 4)
- PROX1 (prospero homeobox 1)
- ARNT (aryl hydrocarbon receptor nuclear translocator)
- LOC730101 (uncharacterized LOC730101)
- RBBP9 (RB binding protein 9, serine hydrolase)
- FBRS (fibrosin)
- GSTP1 (glutathione S-transferase pi 1)
- STAG3L4 (STAG3 cohesin complex component like 4 (pseudogene))
- DLC1 (DLC1 Rho GTPase activating protein)
- DNAJC24 (DnaJ heat shock protein family (Hsp40) member C24)
- SLC2A9 (solute carrier family 2 member 9)
- PSMD11 (proteasome 26S subunit, non-ATPase 11)
- ITGB3 (integrin subunit beta 3)
- MBNL3 (muscleblind like splicing regulator 3)
- PIGQ (phosphatidylinositol glycan anchor biosynthesis class Q)
- ZNF606 (zinc finger protein 606)
- SPSB3 (splA/ryanodine receptor domain and SOCS box containing 3)
- ARL4C (ARF like GTPase 4C)
- ZFP36L2 (ZFP36 like 2 zinc finger CCCH-type)
- MST1 (macrophage stimulating 1)
- S100A8 (S100 calcium binding protein A8)
- PPARD (peroxisome proliferator activated receptor delta)
- ELOVL4 (ELOVL fatty acid elongase 4)
- EXTL3 (exostosin like glycosyltransferase 3)
- NEAT1 (nuclear paraspeckle assembly transcript 1)
- RRP12 (ribosomal RNA processing 12 homolog)
- CC2D1A (coiled-coil and C2 domain containing 1A)
- NMT2 (N-myristoyltransferase 2)
- NCOR2 (nuclear receptor corepressor 2)
- HMOX1 (heme oxygenase 1)
- GNAS (GNAS complex locus)
- OR12D2 (olfactory receptor family 12 subfamily D member 2)
- ASB7 (ankyrin repeat and SOCS box containing 7)
- ARHGAP35 (Rho GTPase activating protein 35)
- TFDP3 (transcription factor Dp family member 3)
- IL12RB1 (interleukin 12 receptor subunit beta 1)
- MCM3AP (minichromosome maintenance complex component 3 associated protein)
- TAF4B (TATA-box binding protein associated factor 4b)
- FHL1 (four and a half LIM domains 1)
- GLRX (glutaredoxin)
- KRIT1 (KRIT1 ankyrin repeat containing)
- MAPK8IP2 (mitogen-activated protein kinase 8 interacting protein 2)
- ENTREP1 (endosomal transmembrane epsin interactor 1)
- KMT5A (lysine methyltransferase 5A)
- SCAPER (S-phase cyclin A associated protein in the ER)
- COQ7 (coenzyme Q7, hydroxylase)
- TFPI (tissue factor pathway inhibitor)
- FCF1 (FCF1 rRNA-processing protein)
- GPR137 (G protein-coupled receptor 137)
- RBM5 (RNA binding motif protein 5)
- TGFA (transforming growth factor alpha)
- HLA-DRB6 (major histocompatibility complex, class II, DR beta 6 (pseudogene))
- RALGDS (ral guanine nucleotide dissociation stimulator)
- FH (fumarate hydratase)
- DNAJB12 (DnaJ heat shock protein family (Hsp40) member B12)
- AVL9 (AVL9 cell migration associated)
- SNX29 (sorting nexin 29)
- RAB6B (RAB6B, member RAS oncogene family)
- CDC25C (cell division cycle 25C)
- RNF19A (ring finger protein 19A, RBR E3 ubiquitin protein ligase)
- SYBU (syntabulin)
- H2BC4 (H2B clustered histone 4)
- SRI (sorcin)
- SPTLC2 (serine palmitoyltransferase long chain base subunit 2)
- CASP3 (caspase 3)
- CFLAR (CASP8 and FADD like apoptosis regulator)
- CDC14B (cell division cycle 14B)
- SUGP1 (SURP and G-patch domain containing 1)
- EMC1 (ER membrane protein complex subunit 1)
- TMPRSS2 (transmembrane serine protease 2)
- CACYBP (calcyclin binding protein)
- SLC16A3 (solute carrier family 16 member 3)
- ZNF675 (zinc finger protein 675)
- BAIAP2 (BAR/IMD domain containing adaptor protein 2)

Decreased expression (100):
CLUHP3, XRCC1, TRAIP, HOOK1, DAPP1, VGF, MAP4K3, ZNF14, DSPP, HECTD3, FAM53B, EVPL, EPHA2, MYO19, ECHDC2, PODXL, STRN4, SMYD5, TAP1, DSN1, HTT, C5, IPO13, TMEM127, ATAD5,
GPATCH3, TEDC2, POLH, MINDY1, FKBP10, LAMA5, MED15, TSPAN14, PPP1R13L, IRF9, GAN, TBL1XR1, ACVR2B, TUBA3C, GLI3, SIL1, FBXW7, LGALS3BP, ZNF254, KIF16B, LAMB1, SLC12A8, MACO1, RIBC2, PHACTR4,
RECQL4, TNS2, GUCY1B2, IRX4, SH3GLB2, MTRF1, SLC26A6, KBTBD4, DDIT3, KREMEN2, ARRB2, PAQR6, LRRC37A2, CTSK, KATNIP, RNF25, BRD9, HSPBAP1, CILK1, ANKZF1, GALNT14, RNF123, SOX3, VPS33A, MOSPD3,
VWA1, SCHIP1, BRPF1, ANKS1A, BPHL, RNF31, KRABD4, FHOD1, IPPK, TLN1, ELMO3, ZXDC, SIK1, TUBGCP5, SLC35C1, HIVEP1, FZD4, INSIG2, ZDHHC18, NAP1L2, TRAPPC14, NBEAL2, INAVA, ITPKC, GUSBP3
